Gene set: SA-1463810
Species: Homo sapiens
Database: Enrichr library LINCS L1000 Chem Pert Consensus Sigs
Set type: genes differentially expressed after treatment with a drug or compound
Resource: https://maayanlab.cloud/sigcom-lincs/#/Download

Up-regulated or higher (248):
SLC1A4, SLC2A1, AZGP1, S100A8, ZNF652, DGCR2, LY6D, KRT14, SFN, FXYD5, EHD3, CD1C, SERPINE2, SC5D, DEFA4, TNFRSF21, PGD, DSG3, FGG, TTC39A, ACP5, COL17A1, CALML5, SLC1A5, APOC1,
MKNK1, ZBED1, TCN1, SORL1, IGFBP3, FBXO11, ALDH3A1, ABCF2, CEACAM6, PENK, MAPK1IP1L, SLC2A3, SLC7A11, NFATC3, LTF, AKR1C2, PIP, MKNK2, HIC2, CTSG, TBC1D9B, NMRK1, CA12, BPI, GPI,
GALNT7, CTSZ, TGFBI, SLC25A13, TP63, PRDX2, ACSL1, XYLT1, GPR87, ALOX5, NQO1, ID2, ANPEP, DEPTOR, AHSP, GPX4, CSTA, ZNF750, AREG, IGLL1, MAGED1, CDS1, COL16A1, ZFP36L2, TLE5,
AKR1C3, FECH, SERPINF1, COMT, VPREB1, ALG6, EIF2AK1, MSMO1, GRAMD4, KRT81, CD177, KRT17, SOCS1, TUBA4A, CLCA2, IFITM1, SHC1, KRT15, ZFP36L1, PLA2G12A, KIT, MAD2L1, KLF1, HDDC2, FCER1A,
ITGB6, FGFR3, DENND1B, CAMP, FOXG1, E2F2, THBS1, PTPRZ1, CUX1, STK10, OPN3, SEC16A, LEF1, TPSAB1, SCNN1A, SELENBP1, TARP, CYP1B1, AQP1, CST7, PPP3CA, LSP1, S100A9, WASF1, EPAS1,
SLC16A6, NOTCH1, AK1, SPRR1A, TPSB2, NR4A1, TIMM9, DSC3, SUSD6, EPHX1, PHLDA1, TRIB2, KRT6A, MMP7, GSTP1, AUTS2, ALOX5AP, MCOLN1, KRT5, SFRP1, ALDH1A1, SFRP4, IL1R1, PIAS3, OXA1L,
GYPC, IL2RB, SLC35D1, PTPN13, CBS, CNN2, KIAA0930, CTSW, CSGALNACT1, CTPS1, SLC7A5, TCF4, SEMA3C, PIR, KHNYN, HBB, UBAC1, ADAM10, SORBS2, SPRR1B, SCGB1A1, TMEM106B, FOSL2, WFDC2, TSPAN13,
SERINC5, RRM2, AKR1C1, HBD, UROD, EML3, PTGIS, CNN1, CDC45, GCLC, MPO, BCL2L13, ABHD17A, GDE1, ABCC5, NID2, FAT2, COMP, EGR2, CYTL1, CDC20, IFRD2, THBS4, GPM6B, TRIM29,
PYCARD, NR4A2, STUB1, PRF1, HPGD, AQP3, TPD52L1, CYTIP, DCTD, UCHL1, HIRA, CYFIP2, POLR2I, PLPP2, ITGAM, MMP8, NACC2, PPM1H, CCNB1, FXYD3, SLC38A6, COCH, SPP1, TWIST1, APOD,
TRIM22, CSRP1, WNT5A, PRKCH, CNOT4, DNAJB2, CEACAM8, RUNX3, GPER1, PROM1, ZMPSTE24, B3GNT2, RAC2, PCTP, RNF144A, S100A4, SLC6A8, RBM3, ECM1, CAPN1, TGFBR2, CRISP3, COL1A2

Down-regulated or lower (244):
CYP26B1, IFI27, MAB21L2, FABP1, DUOX2, GNAS, TPD52, ERAP2, PKIA, PHYH, CCT8, MT1HL1, PTX3, PRUNE2, SPEN, HLA-DQA1, PCSK1, FSTL1, RAD54B, ZNF83, ANG, AMPH, ATF3, FCGR3B, MT1H,
ACKR3, DNAJC6, CPS1, TBX2, MT1G, CCNE2, GNL3, CFAP20, UPK1A, CRIP2, RRS1, PLAAT3, CAP2, RNF167, PODXL, HTRA1, HCFC2, ZEB1, BMI1, CTNNA1, NRCAM, GBP1, HSPD1, RGS5, ANXA10,
MT1F, NUP85, MYBL1, TNFRSF17, MCTP1, GEM, CYCS, IGFBP5, HEY1, CNR1, VNN1, PEG10, CIAO3, MSLN, FBP1, GPX3, ACYP1, SNX10, FGL2, ALDH1A2, SPARCL1, TDG, CXCL9, NCAM1, GMDS,
CXCL10, GPM6A, SLC35G2, PDIA3, HAL, AKAP8L, GATM, SPON1, CRY1, SGCE, TUBA1A, S100A10, DRAM1, LGALS4, MBOAT7, MAGEA3, C2, PLK1, SCG2, SRGN, MLF1, PDGFRA, LY75, SST, BEX3,
SLN, ARHGEF40, GIMAP4, DNAJC12, EPHA3, ADGRG6, SYBU, FNTA, CPVL, ADIRF, CXCL1, PLPBP, UCP2, IL33R, RET, TOX, NNMT, RRAS, PLA2G2A, PSMB9, IL13RA2, ANKRD46, MAPRE1, P4HA1, RAI2,
ATP6V1B2, EIF2S2, AKAP12, REG3A, CLIC5, ZFPM2, SCML1, IFI6, FNDC3B, NR3C1, PPP1R13B, PTGER4, NFIB, CHI3L2, GBP2, CYFIP1, PWP1, BMP2, RND3, ABCG5, RALY, WEE1, INSM1, DRC9, ANXA6,
MRPS16, MT2A, BEX1, CFDP1, KCTD14, KLF4, TMEM176B, EMX2, TCEAL9, ARHGAP12, LGMN, EFL1, HSPA6, CD302, AURKB, DUSP3, FKBP1B, DACH1, SETD3, MAGEA6, DNAJA3, TEX10, KIF20A, LACTB2, LYPD1,
ANK2, MSX1, BMP4, MEIS1, ZC2HC1A, MAOB, LAMC1, POLG2, HSP90AA1, DOK5, SLC25A14, CDO1, RGS4, PBLD, ADAMDEC1, PPA1, SPINK1, SERPING1, KATNA1, CETN2, DKK1, KCTD12, TFPI, PHOX2B, TLR4,
PCK1, TSPAN12, CXCL14, CLEC3B, MT1E, KRT7, HSP90B1, PNMA2, MAGEA12, LOXL2, VPS28, RRAS2, BANP, NPDC1, ALDOB, PDE1A, STX1A, SYNM, CXADR, SERPIND1, TSPAN8, PBX3, SCN3B, RARRES1, COL9A2,
CD40, TMEM176A, POU2AF1, PPP1R3C, REG1A, FAM171A1, U2AF1, CLCA1, ARHGAP29, DNMBP, CFD, AHNAK, ZSCAN18, CHEK2, SCN3A, TIMP1, VIM, CRIP1, FERMT2
